Identifies Androgen Receptor-Regulated Prostate GSE110903 3
Homo sapiens, Enrichr library RNAseq Automatic GEO Signatures Human

Study: GSE110903
Set type: genes differentially expressed between conditions of a GEO RNA-seq study

Up-regulated or higher (250):
HLA-DQB1, CA3, TMEM216, SMIM22, CYP4F8, DHX40P1, MCUB, TPT1P6, EEF1A1P1, PCDHA12, RPL17-C18orf32, FURIN, RPL23AP43, AL513412.1, RPL5P34, HLA-DRA, RPS27P25, CPLX3, RP1-278E11.3, EEF1A1P2, GRAMD1B, RHBDL3, SLC7A5, ETV4, LXN,
SDC2, PIGY, SLC36A1, HSP90AA2P, ATP2A3, EEF1A1P42, RAC1P2, PXMP4, RP11-632C17__A.1, SNCA, XCL1, MMP1, TBX2, PPP1R15A, EEF1A1P12, IP6K3, MT1E, NPR2, RPL10P1, RPS3AP49, GS1-259H13.13, RPL29P2, RPL7P15, DCAF12L2, CRYBG1,
YBX1P2, ZNF655, RP11-360D2.2, CXCR5, RPL23AP24, RPS20P14, RPL13P12, RP11-846F4.6, STARD10, RPL23AP37, RPL9, AC000041.8, RPS3AP25, KCNN4, SPINK5, NME4, EEF1A1P8, PSMB8, TBC1D3E, ITM2A, FTH1P23, RPL7P50, DSCR8, PAK6, RGL3,
F3, MATN2, RPL31P63, OR7E28P, RPS18P13, RP11-329A14.1, TMEM45B, EEF1A1P4, SLC35D1, LMAN1L, GAPDHP40, AL162151.3, ETV5, NPIPB15, OSBPL7, FTH1P5, EPS8L2, MYOF, TUBAL3, GSTM4, RP11-553P9.1, CCDC74B, SDC1, ATOH8, MTCO2P2,
CWH43, RPL37AP1, SNPH, CTD-2290C23.1, ADIRF, HSPD1P1, CST2, AC027682.1, DLX5, DENND2D, GGACT, ZNF630, P3H3, SP140L, CTD-2063L20.1, CDX2, SUSD1, EEF1A1P7, RP11-624L12.1, RTL8B, RP11-983G14.3, RP11-824M15.3, NBPF17P, BASP1, DNAJA4,
CERK, MMP7, RBMY1J, SPOCK1, RP11-392P7.1, RIOX1, HSPD1P5, DSCR4, MTCO1P40, EIF4EP2, RP11-771F20.1, AL513122.1, UNC13B, CNN3, KRT86, PRSS22, EEF1A1P29, RPL7P48, NKX2-1, RP13-1032I1.10, PSMC1P5, SLC2A10, TFCP2, ALDH7A1, PTMAP2,
AL109927.1, FPR3, RP11-183G22.1, FTH1P12, CTD-2061E19.1, RP11-159J3.1, SPESP1, PLEKHS1, SNCG, LDHAP7, NBL1, TSPYL5, RP11-777B9.5, AC005480.1, GAPDHP61, RP11-346M5.1, PARD3, BICC1, RP11-1223D19.2, EEF1A1P24, ITGA3, ARAP3, RPL3P3, MTCO2P12, TMTC1,
RP11-214N15.5, ZNF69, MTCO3P22, TPT1P9, RP11-104D3.2, AGRN, CEACAM20, RAI2, RP11-305M3.2, DAZ4, RIBC2, EEF1A1P15, CLPTM1, SMOC1, RP11-941H19.1, CYP4F10P, HSPA1A, HYLS1, PRSS3, SRP9P1, MMP20, IFNLR1, HSPA8P9, FUNDC1, CTC-575D19.1,
CYP4F12, ATP8A2, B3GALNT1, MTND4P24, HSPA9P1, CTD-2192J16.17, KLHDC7A, XK, SPTBN1, EEF1A1P33, LRATD1, RP11-109L13.1, TRIB2, ENSAP2, MYL9, SH3GL2, RPS7P10, S100A6, FMN1, IGFBP1, RPL39P3, MEGF10, RP11-7D5.2, EFEMP1, LAMC2,
RP11-51O6.1, AC240274.1, SYK, RP11-512M8.5, TBC1D3D, KRT19, PABPC1P4, SCRIB, RP11-92K2.2, PHETA2, GALNT13, NPY2R, RP11-36C20.1, MST1R, MTCO2P22, MMP10, HLA-DQB2, MTATP8P1, EIF1AXP1, CPAMD8, KCNK15, MTCO1P53, PTENP1, ZFP3, MTCO1P22

Down-regulated or lower (249):
SIMC1, NUDT16, HOXA3, TTC3P1, SNAP91, DUSP23, ZBTB37, BEX2, RIMKLB, OOSP1P2, RNF128, PIK3R5, GNAI1, PPP1R14C, EFL1P2, TCEAL9, FAM171A1, C18orf32, CLEC11A, ATP10A, PPFIA2, CX3CR1, CDK1, HFE, DTNA,
LAD1, ECHDC3, CADM1, HPR, OLFM1, PLD4, FTCDNL1, HOXB3, NDN, TMEM47, EIF4EBP3, IGHG4, CYP2C19, PABPC5, EPHA6, FBXL7, MYOT, COL6A2, HCG4, MICE, PRKD1, AC133551.1, NAP1L3, DGKB, HOXA5,
PNMA6B, KCNMA1, MSH2, THNSL2, ACKR3, CPSF1P1, ZNF334, TUB, GRIN3A, SELL, MPP2, MTND4P20, DUXAP9, RP11-313J2.1, SORD, IRX2-DT, MME, TP53TG3D, RP11-1081M5.3, LRRIQ1, LPA, TUBA4A, LDHB, CEP112, IGF2BP3,
NUDT19, PIK3CD, MEIS3P1, CH507-254M2.6, ZNF618, NMNAT3, RP11-744K17.8, MPV17L, TP53TG3B, RP11-201K10.3, CNKSR2, SENP2, ZNF714, ZNF204P, WLS, ZNF492, PRKCI, FERMT1, NTNG1, BEX4, SH3BGRL2, ANKS6, RP11-810K23.10, ZC4H2, SPATA18,
NAT2, GRK1, XXBAC-BCX105D18.9, RP11-12A20.6, OSBPL3, BMX, KCNN2, RAB9B, NLGN4Y, PRIMA1, PPP2R2C, PCDHGA10, NAA50, MEIS3P2, BCL11B, PWWP3B, QKI, NTSR1, MARVELD1, NUDT3, CYP2C18, EFS, TMEM179, RP11-1070B7.2, PTGFR,
DBN1, ZMAT1, RAD51L3-RFFL, GAGE12G, FCGR2C, NXF2, IGSF9B, FAM120C, MAGEE1, GAGE12F, OGFRL1, F8, CMBL, NUDT7, PLA1A, BEND7, IGHV1OR15-6, RIMS1, AHNAK2, DDX43, HTR2C, PTPRM, TNNI1, RNF180, MYO5BP2,
RP11-810K23.9, SYCE3, RNF182, FADS2, PLS3, PDE10A, MSN, DNASE2B, ADAMTS3, TP53TG3F, HOXB5, NAP1L2, GYG2, RP11-498E11.2, TP53TG3, MICU3, NF1P2, NPTXR, MAML2, ZNF214, RALYL, ACOT1, RP11-566K19.8, HMGN2P46, NME5,
PHF2P2, PNMA6A, BEX3, SLC16A14, SLC22A2, DBT, JAKMIP1, USP24P1, PALLD, GAGE2E, RP11-1109M24.13, C8orf48, MAP7D3, SMOC2, BNIP3P17, RYR2, DPYSL3, LHX2, MMP16, ADAMTS17, MOCS1, SNX18P24, ARRDC3, RP11-341B24.3, SLCO5A1,
ZNF648, LDOC1, ULBP2, HFM1, DSC2, RPL10L, ZNF215, DSG2, AGPS, RP11-467L19.11, NEFL, NXF2B, TMBIM1, RPL9P8, MSX2, SLC9A9, PDX1, ABCC6P2, H3-7, NBEAP1, RP11-140C18.2, GAGE1, ADAM7, SOX11, ARHGAP44,
MAPRE2, PRSS16, DTD2, PRKACB, STX2, DSEL, NUDT16L2P, RP11-1070B7.3, COL6A1, NLRP2, ZNF462, RASA3, ME1, PKHD1L1, IGHVII-30-43, POPDC3, DNAJC15, KCNH8, PLCL2, RAB32, HSPA12A, CYP2C9, TRIM49, ZFHX4
